Organism: Homo sapiens
Source: Enrichr library LINCS L1000 Chem Pert
Set type: genes differentially expressed after treatment with a drug or compound
Resource: https://clue.io/

Up-regulated or higher (6):
ADGRE5, APOOL, GREM2, MAU2, MTF2, PPP1R17

Down-regulated or lower (17):
- ACTG1 (actin gamma 1)
- ALOX5AP (arachidonate 5-lipoxygenase activating protein)
- ATP2B1 (ATPase plasma membrane Ca2+ transporting 1)
- CPNE6 (copine 6)
- HNRNPF (heterogeneous nuclear ribonucleoprotein F)
- IER3IP1 (immediate early response 3 interacting protein 1)
- IL12A (interleukin 12A)
- IL27RA (interleukin 27 receptor subunit alpha)
- LPCAT4 (lysophosphatidylcholine acyltransferase 4)
- MTERF4 (mitochondrial transcription termination factor 4)
- MVB12B (multivesicular body subunit 12B)
- NPAS1 (neuronal PAS domain protein 1)
- NR4A1 (nuclear receptor subfamily 4 group A member 1)
- PAIP1 (poly(A) binding protein interacting protein 1)
- PROM1 (prominin 1)
- SMYD3 (SET and MYND domain containing 3)
- USP15 (ubiquitin specific peptidase 15)

Set: CPC012 VCAP 24H-BRD-K73888531-10.0
